Gene set: BRD-K44759088
Species: Homo sapiens
Database: Harmonizome dataset LINCS L1000 CMAP Chemical Perturbation Consensus Signatures
Set type: small molecule perturbation
Association: gene-small molecule associations by differential expression of gene following small molecule perturbation
Measurement: gene expression by L1000 assay

Increased expression (229):
PHACTR2, KCTD3, GOSR1, CHST11, NR5A2, CD4, ASTN1, KAT2B, SEZ6L, CDC7, ATXN7L3B, WWOX, PAFAH1B1, TCP10L3, SLC9A2, ENOSF1, P3H2, APOBEC3B, TMEM147-AS1, RASSF2, DMXL2, FUBP3, CILK1, GLOD4, PPARGC1A,
STX2, PTPRZ1, ITGB1, TRA2B, STEAP1B, SFPQ, TAF1B, PHLPP2, GAA, CDON, COL9A2, EN1, APP, UBP1, DTNA, NHLRC2, SLC30A10, KCNK3, PSME4, DEK, KLHDC8A, H2BC11, TTC19, CDH2, SLITRK5,
SACS, GBE1, NOVA1, SRSF3, SMC5, MAGEC3, C6orf62, CD2AP, RBL1, NLGN3, SYCP2, TUG1, CCL23, DHFRP3, TOR1AIP1, SLC29A1, SOCS5, VCL, KRT12, SMCO4, MMP20, MYH4, CHFR, NSUN6, CASC3,
MAGEA11, HAS2, CMA1, ZZEF1, CNTRL, UBR2, HS2ST1, BTAF1, TRPC4, ANGPT2, OTUD7B, TIMP4, CD36, CASD1, OPRPN, MYO9A, CBLIF, ZNF573, APOOL, IL6ST, CNGA1, MYL6, CEP170, ENAH, EIF4A1,
HS3ST3B1, PLEKHB1, ZNF146, ZDHHC17, MAP1B, SLC4A4, IGF2BP2, UST, PMP22, ALPL, THNSL1, GREM2, DRD3, POU3F4, HNRNPA2B1, YLPM1, PAK2, ADGRL4, GLRA1, SEC14L1P1, MAN2B1, SEC23B, C22orf46P, RS1, MT1H,
STAG1, TGFB2, CACNA2D1, SH2B3, CD1B, DENND5B, EMILIN2, USP7, SEPTIN7, GAST, PRKCA, ZEB1, NEFH, HMG20A, CD177, TMPRSS2, RO60, KIF16B, STXBP3, SLC23A2, DENND2A, ACHE, SNHG14, ZMYM4, C1QA,
SLITRK3, IFT27, SOX14, DDX3X, AHI1, NCOA1, UTF1, PPFIA1, PPIP5K2, PAGE1, ZNF257, DST, ESRRB, PIWIL2, TMA16, RBM28, MSH4, MORF4L2, NACA2, LILRB5, ST8SIA1, ZNF518A, TACC1, HNRNPM, KCNH1,
F12, CCDC93, ADNP2, LMO1, C9orf40, INPP5K, LIN28A, LINC00939, NBR1, NEK7, NFATC1, USP10, PRRC2C, LCP1, OXSR1, DNMBP, PLA2G5, GALNT10, DPYD, PTPN11, ATP5F1A, COL5A3, MORF4L1, GRB14, CLCN5,
QSOX1, FOXE1, PACSIN2, KRTAP5-9, C1RL, SLC25A3, PDGFD, HCRTR1, TRDMT1, NAP1L2, GLS, JADE1, DMXL1, LRAT, ENPP2, MAK16, EP300, MOB1A, PLA2G1B, NUP50, GNAT3, LRRC75B, HNRNPU, WDHD1, AVPR2,
GLIPR1, HOXB8, TTC28, DDX17

Decreased expression (257):
CBR1, HSP90B2P, ITGB5, STK25, STX1A, NDUFA3, RAE1, PAX8, LAMTOR2, COPS8, RPL29, NUP62, ELOB, ARHGEF5, EMX2, RASSF7, PPP1R7, CLDN3, TRAPPC6A, RTF2, TINAGL1, FKBP1B, NDUFA10, P2RX5, BLCAP,
LAMP5, SEMA3F, DDN, RNF185, NT5E, BDH1, RIMBP2, SLC35H1, SCD5, FUZ, TALDO1, ZNF816, ETS2, DUSP4, CALHM2, SPTBN2, ATP5MC1, TFAP2A, SP110, RPL19, ZMAT4, FARP2, CACNG3, LY86, PMS2P5,
OPHN1, SYN1, GATA2, CTNNBL1, SAMD9, TFPT, ADCY9, MFF, SCN3B, GUCY1B1, ZNF224, CHMP2A, MCF2L, ANAPC15, ABHD11, PRKD2, RAB40B, COMMD9, C8orf44, TMEM140, ASMTL, SLC2A9, CD70, THAP4, IFIT3,
ZFTRAF1, FMR1, AOC1, CRLF1, LYN, KLK6, RPL18, LINC00623, PAFAH1B3, DEFB1, ICAM3, SPATA2, MUC16, HEY1, STK16, PDE4DIP, PTK2B, SNRPD2, RUVBL2, HTR1E, GSTP1, CCL20, CEACAM5, BHLHE41, EI24,
KIT, GPER1, IER5, UBE2V1, UVRAG, DNAAF11, HLA-A, NQO2, ST6GALNAC2, KIAA0319, ARPP21, TRIM48, CSNK1G1, UNC93B1, LRPAP1, MEF2C, SMARCD2, CACNB3, TMEM40, PLXNB1, RAD9A, WT1-AS, RPL35, TFCP2, FAT2,
AKR1C3, KIF5A, ATP5PO, XRCC1, MUC5B, MRPL44, FBXW12, TMEM242, C2CD2L, ZNF195, OAS2, RTP4, PHYHIP, SLC1A6, CYP27A1, PMM1, MS4A1, PDYN, ADRM1, RPH3A, FEV, BCL11A, ATP5MG, CP, GATA3,
THAP3, ZNF133, SPDEF, DTX4, ZNF428, KLK8, CEL, ARHGDIG, CAPN10, SLC26A6, DCUN1D2, CHODL, PRPF31, KLK7, INF2, PPP1R16B, LIG1, DLGAP2, NDUFV1, PMAIP1, GABRA1, HSD17B12, INSIG1, HINT1, GUCY1A1,
COL10A1, TPM3, OASL, FMO2, POLR2L, PSMD4, RPL38, NDUFS8, TPPP, CCNO, CEACAM1, EDEM2, AHCY, PLPPR4, NME5, AAK1, PLEKHG3, APOBEC3G, DNAH7, CD38, SCAND2P, NFRKB, ANXA2, AP3B2, NCR2,
RPL35A, CLDN10, TMA7, MOXD1, DENND3, RPS11, ZNF277, IFT22, EPHA1, NDUFB8, CAMKV, SLC17A7, RPS20, LPAR3, C1orf174, HLA-DOB, PLSCR1, HTR2B, RPL10A, TXN, RPS3, KDM5D, CAMK2A, GTF3C3, CASP1,
PMS2P3, CCDC30, CACNA2D2, ING4, IFNB1, ADAM28, RNF43, OGG1, CAMK2G, PLXNA2, RNF25, ASPN, GRM1, UTY, CUEDC2, NENF, NQO1, ZNF264, PAQR4, LDB1, PHB1, SDS, FGD6, NCAPD2, ANKZF1,
PELO, QRSL1, CDKL2, C3, OAS3, ATP7B, SCEL
